Organism: Homo sapiens
Source: Enrichr library Sciplex Drug Perturbation Signatures 2025
Set type: genes differentially expressed after treatment with a drug or compound
Resource: https://jaspar.elixir.no/

Up-regulated or higher (499):
EIF3B, MCFD2, SLC35D4, NMD3, MYH9, BARD1, BLTP2, ESYT2, PITRM1, EPHA6, NPAS3, UBA6, RABEP1, DLG1, CEP350, CCND1, CCT4, MVD, MYOF, COL12A1, ATP11B, PACS1, CASP8AP2, BAZ2B, TBCK,
ABL1, ZNF3, TCF12, ATP5F1B, DCBLD2, FXYD3, EIF2AK3, AGR3, LSM14A, ARPP19, CYBA, SCUBE2, CSAD, TOP1, ZNF217, PRPF8, IFIH1, PPP1R13B, UBE2B, PNISR, SLC10A7, LNX1, MAVS, TPI1, CNKSR3,
LYPD6, PDIA6, PPDPF, MAML3, CCL5, SLC43A2, STC2, SEC23IP, TTC28, REST, MAPK10, MED12, ELOVL2, PABPC1L, R3HDM1, STARD13, TJP1, JUP, PCYOX1, PHLDA2, NUFIP2, TKT, EMP2, RPL12, ZNF75D,
AFF4, IGFBP5, DCAF6, PER2, FTO, ZC3H13, SEPTIN11, GUSB, MAP4, RAB40C, SCFD1, UGGT2, FOS, MAP4K5, DNAJC3, NFATC2IP, GLCE, RMND1, RBM39, BICD1, LTBP1, CYB561, ZFP64, FUS, RBMS1,
SLC30A5, GOLGB1, ABL2, PHACTR4, LARGE1, SGCG, TSC22D2, BRD10, LURAP1L, WDR33, ZMYM5, HIF1A, FRS2, SENP6, GNAS, AKR1C2, CHST15, MPP2, ETF1, SSU72, PCMT1, SQSTM1, PNPLA8, PDE4DIP, SETD1B,
CAND1, NRG3, NEDD1, DTNA, AP4E1, PTPRD, FHIP2A, SPTSSB, OSGIN2, PCED1B, LDB2, SIX4, RNF13, PTPRA, RNFT1, DHX29, PPM1D, EPS8, MAN2A1, ERC2, MXD1, KLHDC10, GPR107, BCL7A, THRAP3,
ZFHX3, RPL29, SF3B4, WASF2, TANC2, EZR, SLC12A2, LMNB1, SKI, MGAT5, ALCAM, ATP13A1, MXD4, EIF4G1, CEP192, FAM120AOS, SLC25A24, GPATCH2L, AFDN, DCDC2, MPZL3, PEDS1, TMEM109, RPS6KA3, KDM4B,
ATP1A4, CPA6, DHCR7, MKNK2, YTHDF1, CDKAL1, TEX2, TTC6, TSC22D1, PPP1R15B, RLF, RARS1, GNA12, EMC3, DSTN, ERBB4, HDGFL3, TET2, FERMT2, MTREX, DUSP16, SNED1, ZFR, ACER2, HOOK2,
GNB1, PPP1R13L, RPS20, KDM5B, NCOA4, TXNIP, RNF19A, SRPK2, SORT1, FNBP4, LMAN2, RAP1B, PSEN1, DIAPH1, SNX29, BLVRB, WDR20, YBX3, ESRP1, DSPP, GOLGA2, CRYBG1, MYL12B, ARF4, RPS15,
SETD2, POM121, THSD4, RRP12, SKA2, PARD3B, SLC39A9, YWHAZ, CTSD, SULF2, GTF3C3, HOMER1, FREM2, LSR, XRCC5, SREBF2, GAREM1, BTBD9, MEAF6, LDLR, NFAT5, IREB2, LOC102724023, ELAPOR1, STIM2,
CD81, MACROD2, EAPP, ULK4, ROBO1, ZXDC, HECTD1, SGPP1, CTSB, CASK, LGALS3, FAM13B, GINM1, CCSER1, KTN1, USP32, CDYL2, SPPL2A, CENPE, EIF4G3, SH3D19, D2HGDH, QPCTL, MAP7, ABHD17C,
LMBR1, PTPN12, CDK4, TMEM150C, PRP4K, SNX14, TMED8, ZNF66, LRP10, PROC, UGDH, RHPN2, ATP6AP1, CDC27, ATOSA, PTTG1IP, ENOSF1, SPTBN1, TRPS1, BRI3BP, XPC, PLXDC2, RPL35, GDF11, ATRX,
CYRIB, ITFG1, CFAP161, PRR14L, DYNC1LI2, VMP1, SPTBN2, ATP6V0D1, GPRC5A, ANK3, PRKCH, HMCN1, SFTPA2, ATXN1, KPNA6, LRBA, NHSL1, ZNF148, TELO2, MACROD1, CERS6, NPTN, DIP2A, DIAPH2, SCD,
BBX, PTPN14, SPRED2, TTC3, DPEP2, COBL, RTN4, CCNK, ATP6V0E1, ESR1, PARD6B, DTNBP1, RAPH1, ITGB5, SNRPB2, LDLRAD4, TRIM37, ARID2, CAPN7, MED14, SFXN1, STIM1, DNMBP, CALCR, DIP2C,
LAMP2, RAP1A, PDXK, ZHX2, ABAT, GPATCH2, GANAB, CXXC5, LOC112694756, MAN2B1, LSG1, PPP3CB, EEF1A2, AEBP2, CD9, FBXL17, TULP3, ST8SIA6, CTNNA1, SUCO, ARHGEF3, TNRC18, RFX1, NRCAM, MRPS18B,
AFF1, GALNT1, RPL3, FBXO42, TPM4, CSDE1, COX6C, TMED10, ACTN4, PSPC1, FNIP2, ARHGAP12, INSIG1, TMCC1, FNBP1, ELP2, DNAJB12, MAP3K1, TMPRSS4, PDZD2, KCNK1, MBOAT7, NCOA2, SIPA1L1, ATP5MF,
WDFY2, ZFAND3, ANAPC5, VCL, SSX2IP, ATF7IP2, DYM, GATA3, ATG7, PTPRG, WAC, TOB1, GSK3B, WDR70, SGMS1, STAT3, NCKAP1, IDH3G, RPL13A, MAN1A2, RBPJ, SPAG9, DTNB, GNGT1, EEF2K,
GSTO2, IMMT, FAXDC2, HECW2, SS18, GULP1, TUBD1, TM9SF4, ANKRD26, FTL, NT5DC3, CDC42BPB, JAK2, FBP1, CCDC12, ARRB1, RAD51B, CLTC, AP5S1, FBH1, MEIS1, MSH3, N4BP2L2, HEATR5B, FTH1,
HECTD4, RGS6, ATP2A2, KRT8, GOLGA8B, UTRN, HS6ST3, TENM3, SOX6, LAPTM4B, TOB2, RAI1, CHCHD2, ATMIN, RHOBTB3, SRPK1, UNK, MCC, ZNF236, SCAF8, BCAS3, CD24, TRIM24, CTNNA3, LIMD1,
PTPRK, FAM107B, SELENOI, ZNF703, FGD4, ATP1B1, DNAAF9, LYRM2, MTR, RHOA, SFXN2, ARMC9, IBTK, ARID4B, SH3BP5, H2AC6, USP34, RAD18, JPH1, GORASP2, ZNF331, PHACTR2, CDR2, SNX3

Down-regulated or lower (499):
HMGB1 HNRNPA1 HELZ2 STRN3 USP9X TRIM27 PTBP1 ITGB4 SPIRE1 FAM174B SEMA3C AKAP13 PIK3CB ECPAS SYTL2 EDRF1 PSD3 ATXN7 RPS9 KYNU RAB22A MPHOSPH9 GATAD2A PRC1 UNC13B
SRGAP2 MRPL30 CHD7 GFRA1 NDUFAF2 RYK HIBADH PPM1G CUX1 PPP3CA ABCC3 PCDH7 PBX3 TRAPPC9 ZC3H6 SLC4A7 NAA35 PPP4R3A NSD3 RPS16 SMYD4 RPL31 CRTC1 ATXN10 FANCC
PPM1E SDC1 POTEF MYO1D CANX RANBP9 H1-10 UTP4 RPL9 FKBP4 FLOT1 PRRC2B ATP2C2 SAMD1 TASOR2 RPLP2 SCD5 PLCB1 TRAPPC8 RPS6 WASHC5 ARMCX5-GPRASP2 PMEPA1 SRRM1 SYNGR2
TRIM33 LDHA PSMC6 TRIP11 BIRC6 TP53 RNF24 SHTN1 COMMD10 RPLP0 CAPRIN1 ATP8B1 NCAPD2 ASH1L ARSG ANXA4 RIMS2 MED12L ADGRG6 TUBB LRRC58 PPA1 OTUD7B ST6GALNAC2 SRSF10
GTF2IRD1 MAP3K20 AKAP9 RNF115 NINL ERBB3 CBX3 RBMX RALGAPA2 NSMAF NELFE RAPGEF1 MAPK8 HNRNPR FMN1 UBE2L3 ACBD6 AIG1 USP53 PLCG1 EXOC4 ZNRF1 WNK1 SMC4 TMEM120B
PLEKHA5 WIPF1 EIF2AK2 ATAD2 NR2F2 UBE3A PDXDC1 SERBP1 TPD52 ZMYM2 NSMCE2 BRCA1 LYPD6B TRA2B SMCHD1 OLA1 JMJD1C ZFP36L2 STAG2 EFTUD2 VAV2 CSNK2A2 MAPKAP1 ADNP ARB2A
GALNT15 PEAK1 NSD2 NAA15 AK1 GTF3C2 CCDC57 NUMB VGLL4 TCF7L1 VANGL1 PHC3 NUP88 BMPR2 TAF2 ERGIC1 TFF1 TOM1L2 ATRAID VPS13B RPS3 ARID1A PLEKHA6 ASXL1 SSR4
DENR STAM2 ANXA2 MSH2 KRT18 DDX56 TSC1 DOCK1 ANKRD17 YLPM1 ADGRG1 SLC7A2 SND1 PFN1 TAF3 SMYD3 ITM2B LUC7L KAZN TASP1 RPS21 RPL38 ATP6V1A RABGAP1L MAST4
ENO1 STT3A EDF1 RPL4 WRN RPS25 STAT1 CTNNB1 DHX36 APBB2 SLF2 KRT19 MYCBP2 EIF2S1 RERE GPATCH8 RSRC1 LTBP3 HSPA8 LGALS3BP MYO19 ACACA TFDP2 OSBPL1A UBQLN1
DCAF7 ADAM10 SERINC1 HNRNPD NPNT EIF4B UBR2 PIP4K2A TOMM20 STRBP GNA14 HNRNPC ZNF638 SMARCC2 NR6A1 AGAP1 TANK PARD3 RPN1 BRD4 HSP90AA1 TBC1D9 SLC6A4 ABI2 AREG
NAV1 SERPINA3 KHDRBS1 RPLP1 CYB5B YWHAB EYA2 FNDC3B PGRMC1 FOXO3 ANKRD12 VPS54 WWP1 PBX1 BCL2 MAP2K5 TMOD3 UBE2R2 RABGAP1 KCNK6 BLTP1 RPS11 ZFP36L1 INSR MLH3
TBC1D5 GRHL2 CMSS1 ADIPOR2 PARP14 NSD1 ATP5F1E NAP1L1 PPM1H CNOT4 FUBP3 TPT1 TRERF1 SLC11A2 NECAB1 PIEZO1 ABCA12 SDK1 MAP3K2 TPR EXOC6B RBL1 CCT7 ADCY1 IFI27
LY6E LNPEP PRR11 TC2N RANBP17 ELOF1 TIAM1 TRIM44 GAS2L3 ZER1 DNM1L CELSR1 CUTA GRSF1 GSE1 EARS2 KRT80 RALY FOXP1 TMX1 TMED9 RPL27A MAGED2 SF1 RPS28
RPS19 ZNF292 TULP4 IGF1R ANKRD11 MTSS1 DDX17 RDX TAPBP AURKA ATXN2 RSF1 TBL1XR1 GDE1 TPX2 MRPS34 LLGL2 KIAA1217 TNKS2 AGO3 SAPCD2 CRKL SPATS2 DYNC1H1 FKBP5
RB1CC1 CPT1A STK24 H3-3B GREB1 LRRFIP2 PPP2R5E WWC1 UBB CHD6 RSL1D1 COG4 KAT6B XRCC6 HSPB1 ARPC2 GEMIN5 FAF1 SDCCAG8 IPO7 ACTG1 P4HB NUDCD1 ABR THOC2
SFPQ UBE2G1 UBC DIAPH3 NT5C2 OGA HLA-E ENPEP MESD RPL30 VPS13A AMZ1 NELFB RPS8 RPS24 EXT1 DAAM1 APPBP2 ZNF407 JAK1 IRAK1 SIAH2 LGR4 AOPEP SIL1
KDM2A ISG15 TRIM56 HIBCH UBE3C RPL32 RPL28 MEIS2 GLG1 TET3 SMG1 MON2 RPL37 ESYT1 METTL15 IRF2BPL VAPB ZSWIM5 SCARB2 SARS2 RAB28 THOC7 ADAR BRIP1 DDX46
SBNO1 TXN2 BCAP29 GAPDH TUBA1B HNRNPA2B1 ZNRF3 DERL1 GTF2I NVL ELOVL1 SLC38A1 PFKL TUG1 NME1 GIGYF2 ERN1 BRAF DNMT3A CRIM1 NT5DC1 BCAS4 ZDHHC12 IFITM3 CIP2A
DSCAM PTRH2 MED13L EPS15L1 UBA2 NTN1 ZNF609 TMEM245 ATP9A SETX TCF7L2 PDS5A IFI6 RTN4RL1 SCLT1 RPL7A PCM1 SPIDR CCDC170 CHLSN ADD1 DNAJC1 FOXO1 POM121C TM7SF3
SENP7 MRPL13 KCNMA1 MYO1E PRKCE CRPPA ATP6V1C1 RBPMS BRCA2 MTHFD1L TMC6 PTPN4 PABPC1 GAPVD1 CCNI CHD1 PITPNC1 NOP58 KIAA1671 NEBL RMND5B RERG ZNF254 DDX6

Gene set: MCF7 FILGOTINIB 100NM 24H
